FOXN3-AS1-ASO_G0258920_AD_07-DEGs
Homo sapiens, Enrichr library FANTOM6 lncRNA KD DEGs

Set type: genes differentially expressed after knockdown, knockout, mutation or overexpression of the named gene
Resource: https://fantom.gsc.riken.jp/6/

Up-regulated or higher (118):
NR0B1 RGS4 PHLDA2 TMEM158 PNP CCND1 RENBP RPL23AP51 MAFB RGS20 STX3 SLC16A6 FAM180A CLDN4 TMEM200A SLC6A15 GRP BHLHE41 RNU6-1206P FABP5 VIM-AS1 SHC3 STC1 HSD3B7 CNIH3
CCN3 ARHGAP22 CDCP1 PTP4A1 MMP1 DOCK4 LNCOG COX8A HK2 PODXL PSG2 CPEB1 ABHD5 GPR68 E2F7 CELF2 CTSK SP140 THBD NCR3LG1 ATL2 NPC1 OSTM1 CPNE7 IL12A
MCTP1 MT2A PSG1 TSPAN10 PCNA ANGPTL2 TNIK ITGA2 SPP1 FAM241A TRPV2 ABRACL RPL18AP6 CASP4LP CLMB SMIM3 MMP3 STRIP2 LINC01291 MAMDC2 HAGHL ADORA2B DMKN GSTO1 GRIA4
ABCA1 DUSP4 TUBB2A LONRF3 HDAC9 MBP SH2D5 ZNF530 CRYM TFPI2 ITPRIP ENO2 GDNF C1QTNF2 AP1S3 TFAM CDKL2 ZNF804A LAMA1 SERTAD2 RASEF SYT14 STX1A GAPLINC CARD16
LCE2A COXFA4L3 AHNAK2 TMEM255B TMEM126B SNORD36B RGS17 SPRY2 GNPDA1 FOXQ1 PKIA NRROS RPP25 IL13RA2 G0S2 GPNMB TMEM71 NOG

Down-regulated or lower (125):
- A2M (alpha-2-macroglobulin)
- ACAN (aggrecan)
- ACKR3 (atypical chemokine receptor 3)
- ACTG2 (actin gamma 2, smooth muscle)
- ADAMTS10 (ADAM metallopeptidase with thrombospondin type 1 motif 10)
- ADGRB2 (adhesion G protein-coupled receptor B2)
- ADM2 (adrenomedullin 2)
- ALDH1A1 (aldehyde dehydrogenase 1 family member A1)
- ALDH1L2 (aldehyde dehydrogenase 1 family member L2)
- ALDH2 (aldehyde dehydrogenase 2 family member)
- AMIGO2 (adhesion molecule with Ig like domain 2)
- AOPEP (aminopeptidase O (putative))
- ARHGAP8 (Rho GTPase activating protein 8)
- ARMCX2 (armadillo repeat containing X-linked 2)
- ASNS (asparagine synthetase (glutamine-hydrolyzing))
- BCAM (basal cell adhesion molecule (Lutheran blood group))
- BGN (biglycan)
- C1R (complement C1r)
- C1S (complement C1s)
- CARD9 (caspase recruitment domain family member 9)
- CBS (cystathionine beta-synthase)
- CCDC57 (coiled-coil domain containing 57)
- CCDC80 (coiled-coil domain containing 80)
- CCL2 (C-C motif chemokine ligand 2)
- CHRM2 (cholinergic receptor muscarinic 2)
- CIB2 (calcium and integrin binding family member 2)
- CLEC3B (C-type lectin domain family 3 member B)
- CLIP3 (CAP-Gly domain containing linker protein 3)
- CNN1 (calponin 1)
- COL15A1 (collagen type XV alpha 1 chain)
- COL1A1 (collagen type I alpha 1 chain)
- COL3A1 (collagen type III alpha 1 chain)
- COL5A1 (collagen type V alpha 1 chain)
- COL5A2 (collagen type V alpha 2 chain)
- COL8A1 (collagen type VIII alpha 1 chain)
- COMP (cartilage oligomeric matrix protein)
- CPXM1 (carboxypeptidase X, M14 family member 1)
- CPZ (carboxypeptidase Z)
- CRISPLD2 (cysteine rich secretory protein LCCL domain containing 2)
- CTSC (cathepsin C)
- DHRS3 (dehydrogenase/reductase 3)
- DIO2 (iodothyronine deiodinase 2)
- EEF2 (eukaryotic translation elongation factor 2)
- EFEMP1 (EGF-like fibulin extracellular matrix protein 1)
- FBXL8 (F-box and leucine rich repeat protein 8)
- FGF7 (fibroblast growth factor 7)
- FHL1 (four and a half LIM domains 1)
- FN1 (fibronectin 1)
- FSTL1 (follistatin like 1)
- GABRE (gamma-aminobutyric acid type A receptor subunit epsilon)
- GFRA1 (GDNF family receptor alpha 1)
- GSTA4 (glutathione S-transferase alpha 4)
- HNMT (histamine N-methyltransferase)
- HR (HR lysine demethylase and nuclear receptor corepressor)
- HSF4 (heat shock transcription factor 4)
- ICAM1 (intercellular adhesion molecule 1)
- IGF2 (insulin like growth factor 2)
- IGFBP3 (insulin like growth factor binding protein 3)
- IGFBP5 (insulin like growth factor binding protein 5)
- IL27RA (interleukin 27 receptor subunit alpha)
- IL32 (interleukin 32)
- IQCH (IQ motif containing H)
- ISLR (immunoglobulin superfamily containing leucine rich repeat)
- ISM1 (isthmin 1)
- ITGA11 (integrin subunit alpha 11)
- JAK3 (Janus kinase 3)
- KCTD15 (potassium channel tetramerization domain containing 15)
- KIAA1755 (KIAA1755)
- LBH (LBH regulator of Wnt signaling pathway)
- LINC01397 (long independently transcribed non-coding RNA 1397)
- LINC01503 (long independently transcribed non-coding RNA 1503)
- LMCD1 (LIM and cysteine rich domains 1)
- LMOD1 (leiomodin 1)
- MAP4K2 (mitogen-activated protein kinase kinase kinase kinase 2)
- MASP1 (MBL associated serine protease 1)
- MFAP4 (microfibril associated protein 4)
- MTHFD2 (methylenetetrahydrofolate dehydrogenase (NADP+ dependent) 2, methenyltetrahydrofolate cyclohydrolase)
- MXRA5 (matrix remodeling associated 5)
- NNMT (nicotinamide N-methyltransferase)
- NOTCH3 (notch receptor 3)
- OLFM2 (olfactomedin 2)
- OLR1 (oxidized low density lipoprotein receptor 1)
- OSR2 (odd-skipped related transciption factor 2)
- PALLD (palladin, cytoskeletal associated protein)
- PARP6 (poly(ADP-ribose) polymerase family member 6)
- PCDH10 (protocadherin 10)
- PDE5A (phosphodiesterase 5A)
- PDGFA (platelet derived growth factor subunit A)
- PDPN (podoplanin)
- PEAR1 (platelet endothelial aggregation receptor 1)
- PGGHG (protein-glucosylgalactosylhydroxylysine glucosidase)
- PHETA2 (PH domain containing endocytic trafficking adaptor 2)
- PIK3CD (phosphatidylinositol-4,5-bisphosphate 3-kinase catalytic subunit delta)
- PIK3CD-AS2 (PIK3CD antisense RNA 2)
- PIR (pirin)
- PPM1M (protein phosphatase, Mg2+/Mn2+ dependent 1M)
- PRDX6 (peroxiredoxin 6)
- PRR5-ARHGAP8 (PRR5-ARHGAP8 readthrough)
- PRRT1 (proline rich transmembrane protein 1)
- PSAT1 (phosphoserine aminotransferase 1)
- PYCR1 (pyrroline-5-carboxylate reductase 1)
- RAMP1 (receptor activity modifying protein 1)
- RGMA (repulsive guidance molecule BMP co-receptor a)
- RPL11P2 (ribosomal protein L11 pseudogene 2)
- SAMD11 (sterile alpha motif domain containing 11)
- SERPINB7 (serpin family B member 7)
- SLC6A9 (solute carrier family 6 member 9)
- STRA6 (signaling receptor and transporter of retinol STRA6)
- SULF1 (sulfatase 1)
- SVEP1 (sushi, von Willebrand factor type A, EGF and pentraxin domain containing 1)
- SYNPO (synaptopodin)
- TBX2-AS1 (TBX2 antisense RNA 1)
- TGFB1I1 (transforming growth factor beta 1 induced transcript 1)
- THBS1 (thrombospondin 1)
- TINAGL1 (tubulointerstitial nephritis antigen like 1)
- TMEM176B (transmembrane protein 176B)
- TRO (trophinin)
- TRPC6 (transient receptor potential cation channel subfamily C member 6)
- TYMP (thymidine phosphorylase)
- VSIR (V-set immunoregulatory receptor)
- WFDC1 (WAP four-disulfide core domain 1)
- WFDC21P (WAP four-disulfide core domain 21, pseudogene)
- WNT2 (Wnt family member 2)
- WNT5A (Wnt family member 5A)
- ZNF469 (zinc finger protein 469)
